Gene set: GSE131649 4 V 8 HEMIN HUMAN
Species: Homo sapiens
Database: Enrichr library RummaGEO DrugPerturbations 2025
Study: GSE131649
Set type: genes differentially expressed after treatment with a drug or compound
Resource: https://rummageo.com/

Up-regulated or higher (870):
AAK1, ABCC2, ABCC5, ABCE1, ABHD4, ABHD5, ABL2, ACBD3, ACYP1, ADRM1, AEBP2, AFDN, AFF1, AFTPH, AGO3, AHI1, AIFM2, AIRIM, AKAP10, AKAP9, AKR1B1, AKR1B10, AKR1C1, ALG2, ALKBH1,
ALKBH6, ALYREF, AMPD2, ANAPC10, ANKH, ANKHD1, ANKRD17, ANKRD18B, ANKRD49, ANKRD50, ANKRD52, ANKS3, AP1G1, AP2B1, APBA3, APBB3, APPBP2, APTX, ARCN1, ARF4, ARFIP2, ARHGAP42, ARID3B, ARIH1, ARL14EP,
ARL5B, ARMC7, ARMCX1, ARMCX3, ARMCX5, ARPIN-AP3S2, ARPP19, ARRDC3, ASF1A, ASPM, ATAD2, ATAD2B, ATG101, ATG12, ATG3, ATG4D, ATG9A, ATM, ATP11B, ATP13A3, ATP5MF, ATP6V0A4, ATP6V1A, ATP6V1B2, ATP6V1D,
AURKA, B4GALNT1, BABAM1, BAG1, BAG2, BAK1, BCAS2, BCCIP, BCL11B, BCL9L, BCLAF1, BECN1, BIN1, BIRC2, BLTP3B, BNIP1, BNIP3, BOLA2-SMG1P6, BOLA2B, BORA, BRF2, BRPF3, BSCL2, BUB1, C10orf88,
C1orf216, C2CD3, C5orf34, C9orf40, CA13, CA8, CAB39L, CAMSAP2, CAND1, CARD6, CASC3, CASP10, CASTOR2, CATSPER4, CCAR1, CCDC174, CCDC186, CCDC9, CCNB1, CDC20, CDC23, CDC25A, CDC26, CDC5L, CDC73,
CDCA2, CDK11B, CDKN2AIP, CDR2, CEBPZ, CEMP1, CENPC, CENPE, CENPO, CEP290, CEP350, CEP44, CEP85, CEP97, CHMP5, CHPF2, CHUK, CLDND1, CLDND2, CLEC1B, CLIC2, CLIP1, CLPB, CLSTN1, CLTC,
CNOT10, COA6, COASY, COPB1, COPS4, COPS5, COQ10B, CPEB2, CREM, CRLF3, CSAG2, CSNK1E, CTDSPL2, CTNNAL1, CTR9, CTTN, CUL2, CWF19L2, CXCL8, CXXC1, DAPK3, DCAF10, DCAF13, DCTN4, DDX27,
DDX51, DDX52, DENND4A, DESI2, DHDDS, DHRS9, DHX16, DHX29, DIP2B, DIS3, DMXL1, DNAH14, DNAJA3, DNAJB4, DNAJC13, DNAJC21, DNAJC25, DNAJC6, DOHH, DOLPP1, DPCD, DPY30, DRD5, DST, DUSP5,
DYNC1H1, ECD, EDEM3, EED, EFCAB7, EFHB, EGF, EGLN3, EID3, EIF3J, EIF4E, EIF6, ELK4, ELL, ELL2, ELOF1, EMC3, EMG1, ENOX1, EPS15L1, EPS8, ERAL1, ERCC4, ESR1, ETNK1,
ETV1, ETV3, EWSR1, EXOC5, EXOC8, F2RL2, FAF2, FAM13B, FAM168B, FAM219A, FAM241B, FASTKD5, FBXL13, FBXO28, FBXO30, FBXO8, FCF1, FCHSD1, FERRY3, FGD6, FKBP14, FNTA, FTL, FXR2, G2E3,
GABARAPL1, GABPB1, GAS2L3, GCLC, GCLM, GDI1, GFER, GGNBP2, GLI3, GLMN, GLRX3, GMEB1, GNAL, GNG4, GNPDA2, GOLGA2, GOLGA3, GOLGA4, GOLGA8B, GOLGB1, GOLPH3L, GOSR1, GPANK1, GPATCH1, GPATCH2L,
GPKOW, GPNMB, GPR55, GRPEL2, GRWD1, GTF2E2, H2BC13, HACD3, HAPSTR1, HARS1, HAT1, HAUS2, HBA1, HBA2, HBE1, HBG1, HBG2, HBZ, HCFC2, HDAC4, HDIP1, HELB, HELZ, HGS, HIF1AN,
HMCN1, HNRNPR, HSD17B10, HSPA13, HSPA14, HSPB8, HTATIP2, HTRA3, HUS1, IDE, IFT20, IGF2R, IGHMBP2, IKBKG, IKZF4, IL13RA2, IL18BP, IL6R, IL6ST, ILRUN, IMPA1, INTS12, INTS8, IPMK, IRAK2,
ITGAV, ITPKC, JMJD1C, JOSD2, KAT7, KBTBD8, KCMF1, KCNAB1, KCNK2, KCNN4, KCTD9, KDM6A, KEAP1, KIAA0319, KIF20B, KIF21A, KIF3B, KIN, KIZ, KLC3, KLHDC10, KLHL28, KMT2A, KPNA1, KPNA4,
KRR1, KRT10, KYAT1, LAMC1, LARP4, LASP1, LCA5, LCOR, LEMD3, LIMA1, LIPH, LMNA, LNP1, LPIN2, LRIF1, LRP12, LRP1B, LRRC40, LRRC59, LRRC8A, LRRC8B, LSM3, LTN1, LYSMD1, LYSMD3,
MADD, MAFG, MAFK, MAGOHB, MANBAL, MAP3K2, MAP4K2, MAP4K5, MAP7D1, MAPK6, MAPK7, MAU2, MBD4, MBOAT7, MCEE, MCPH1, MDC1, MED10, MED15, MED23, MED8, METAP1, METTL22, METTL2B, METTL4,
MIB1, MICOS10-NBL1, MKLN1, MLH3, MLLT11, MORF4L2, MPDU1, MPHOSPH10, MPHOSPH6, MPZ, MRM3, MRPL13, MRPL37, MRPL38, MRPL39, MRPL40, MRPL46, MRPL47, MRPS31, MTHFD2L, MTMR10, MTMR3, MTPN, MTREX, MTRF1L,
MYNN, MYO5A, NAA15, NAA25, NAA30, NAP1L2, NAT8, NCAM2, NCAPG, NCKAP1, NDC80, NDUFAB1, NDUFAF1, NDUFB3, NDUFB8, NECAP1, NEDD4L, NELFA, NELFCD, NF1, NFKB2, NFKBIL1, NFX1, NFXL1, NGDN,
NKIRAS1, NLRP1, NMT1, NOCT, NOL6, NPC1, NPLOC4, NQO1, NQO2, NR0B1, NR2C2, NR6A1, NRCAM, NRDC, NRSN1, NSD3, NSRP1, NSUN5, NSUN6, NTN1, NUMBL, NUP107, NUP153, NUP214, NUP58,
NUP88, NUTM2G, NYAP1, ODR4, OR10Z1, OR2A4, OR51D1, OR52A5, OSBP, OSBPL11, OSGIN1, PAIP2, PANK3, PARP2, PCDH18, PCDHB16, PCMT1, PCOLCE2, PCYT1A, PDLIM5, PEA15, PELI1, PELO, PELP1, PES1,
PET100, PEX13, PFDN1, PFDN4, PFN2, PGBD1, PHF8, PHLDA1, PHRF1, PHTF1, PHTF2, PIGS, PIK3C3, PIK3R3, PIM3, PIR, PITHD1, PITRM1, PLAA, PLEKHM3, PLK1, PLPBP, PLPP3, PMAIP1, PMM2,
PNPLA8, POFUT2, POLR2C, POMP, POU2F1, PPID, PPIF, PPME1, PPP1R12B, PPP1R15B, PPP1R8, PPP2CB, PPP2R2A, PPP2R2D, PPP2R5B, PPP3CC, PRDM4, PRDX1, PRELID3A, PRKRIP1, PRMT5, PRPF4, PRRC2B, PSG8, PSMA1,
PSMA2, PSMA3, PSMA5, PSMA6, PSMB1, PSMB2, PSMB3, PSMB4, PSMB6, PSMB7, PSMC1, PSMC2, PSMC3, PSMC4, PSMC5, PSMC6, PSMD1, PSMD11, PSMD12, PSMD13, PSMD14, PSMD2, PSMD3, PSMD4, PSMD6,
PSMD7, PSMD8, PSME4, PTAR1, PTGES2, PTGR1, PTPRN, PTRH2, PUS10, QRICH1, RAB11FIP2, RAB12, RAB18, RAB30, RAB35, RAB3C, RAB5A, RABGAP1, RABL3, RAD23A, RAD23B, RANBP2, RANBP6, RANBP9, RB1CC1,
RBM11, RBM18, RBM20, RBM22, RBM26, RBM34, RBM42, RBSN, RCHY1, RDH8, REEP1, RELA, RFFL, RFX3, RIC8A, RIC8B, RIMBP2, RINT1, RIOK2, RMC1, RNASEH1, RNF10, RNF114, RNF169, RNF19B,
RNF213, RNF25, RNF6, RNFT2, RPAP2, RPAP3, RRAD, RRP12, SAMD8, SAR1B, SART1, SAT2, SBK3, SCAF1, SCFD1, SCYL1, SDCBP2, SEC13, SEC16A, SEC23IP, SEC24A, SEC24B, SEC24C, SEC61G, SELENOI,
SEM1, SERPINI1, SF1, SF3A1, SF3B2, SFXN5, SGSM3, SH3GL1, SHC1, SHCBP1, SHOC2, SHOX2, SHTN1, SIK3, SKA2, SLC25A28, SLC25A51, SLC30A7, SLC35A2, SLC35B3, SLC38A1, SLC39A1, SLC39A7, SLC3A2, SLC4A1AP,
SLC66A1, SLC7A11, SLC7A6OS, SMC4, SMC5, SMCHD1, SMN1, SNRNP48, SNX11, SOCS5, SOST, SPANXA2, SPART, SPATS2, SPTA1, SPTY2D1, SQSTM1, SRF, SRFBP1, SRP54, SRP68, SRPRA, SRXN1, SSX1, STAM,
STIL, STX1A, STX5, SUCLA2, SYNJ1, SYT12, TAF13, TAF3, TANC2, TASOR2, TATDN1, TBC1D15, TBC1D22B, TBC1D23, TBC1D26, TBK1, TDP2, TERF2, TET3, TEX50, TFG, TFPI, THAP5, THAP9, THOC1,
TIMM17A, TJP1, TLR6, TM2D3, TM4SF19, TMEM11, TMEM126A, TMEM167B, TMEM242, TMEM245, TMEM255A, TMEM38B, TMEM39A, TMEM81, TMF1, TMTC3, TNFAIP6, TNFAIP8L2-SCNM1, TNPO1, TNRC6B, TOP3A, TP53BP1, TREML4, TREX1, TRIM23,
TRIO, TRIP11, TRPS1, TSLIG3A, TSPYL2, TTC1, TTC23L, TTI2, TUBA4A, TUBB2A, TULP3, TVP23B, TVP23C-CDRT4, TXN2, TXNL4B, TXNRD1, UAP1, UBALD1, UBALD2, UBAP1, UBE2A, UBE2L3, UBE2M, UBE2O, UBFD1,
UBN1, UBN2, UBQLN1, UBR3, UBR4, UBXN4, UFD1, UFL1, UFM1, UNKL, UPP1, UQCC4, USP12, USP37, USP47, USP53, VAMP1, VCP, VMA12, VMP1, VPS45, VSIG10L, WBP11, WDCP, WDR62,
WDR75, WDR83OS, WHAMM, WIPF2, XAB2, XPA, XPO6, XRRA1, YES1, YKT6, YME1L1, YOD1, YWHAG, ZBTB21, ZBTB38, ZBTB48, ZC3H11A, ZC3H14, ZC3H3, ZC3H6, ZC3HC1, ZCCHC10, ZCCHC2, ZCCHC4, ZCCHC7,
ZFAND5, ZFC3H1, ZFP82, ZFPM1, ZFR, ZMAT2, ZNF107, ZNF142, ZNF175, ZNF184, ZNF222, ZNF24, ZNF267, ZNF28, ZNF280C, ZNF286A, ZNF304, ZNF417, ZNF426, ZNF430, ZNF480, ZNF567, ZNF587, ZNF593, ZNF615,
ZNF622, ZNF668, ZNF701, ZNF705D, ZNF707, ZNF761, ZNF766, ZNF778, ZNF791, ZNF805, ZNF823, ZNF841, ZNF845, ZNF91, ZNF92, ZNG1C, ZNRD2, ZRANB1, ZRSR2, ZSCAN26

Down-regulated or lower (899):
WDR27, RPL36, ZIC2, FKBP10, TMEM256, ZNF599, TNS2, MEX3B, BIRC7, PACS2, PLPPR3, LGALS3, ACP3, ZNF324B, GRIN3B, RGS19, LTF, MUS81, COMTD1, IFT27, TMSB10, SCARF2, SEPTIN8, VIPR2, PFAS,
ARRDC2, RPSA2, RASGRP2, SORBS3, UNK, TNFRSF6B, AIF1L, C10orf71, KASH5, SLC35F6, NASP, ACD, GLIS2, RAB15, DHX58, RPL41, TMEM107, SETX, TSEN2, SNAI3, RABL2A, CHST14, NCOA3, NOA1, VGLL4,
PRKAR1B, TIPE1, SLC6A19, NAA40, F8, RNF138, FGFR3, HIP1R, TTYH3, TBC1D10C, MYO15B, UBXN11, SLC25A3, DBNDD1, KREMEN1, TMEM185B, BCAM, MAPK11, RASSF4, SAMD10, SPAG4, KREMEN2, NPM2, GYG2, MAGEA4,
HOOK2, ZNF706, SDCCAG8, OR2AT4, C11orf21, FOXP1, PTPN6, PLEKHH1, TTYH2, ACOXL, UBA7, RHPN1, IFT140, F2RL3, ARHGAP30, CSK, LRCH2, IDUA, NUDT14, PTGES2, CIRBP, HIVEP3, TBCD, AK7, ADAM22,
ACADSB, ALDH4A1, VPS13D, ISYNA1, MASP1, PIK3C2B, GLUL, TLE6, KISS1R, COMMD6, GPRIN1, BOP1, SCART1, RBMS2, PARP10, PPARA, ARHGAP4, CA12, CFAP44, MTCL2, PHF7, ITPK1, APOBEC3G, EMID1, TIGD5,
CDK9, GPSM1, ARVCF, CD70, SCRN2, RAB11FIP4, CACNB3, TCF7, EPPK1, POLD1, TMEM35A, MXRA8, FNDC10, PIGO, ZNF784, HNRNPA3, LDHD, CDC42BPG, HEXD, OGDHL, PTK7, FAM53B, RPL22, ISOC2, STRA6,
PALM, RPS8, ZHX3, C3, ZNF497, ITGB7, REEP2, ADCK5, SLC9A3, CFAP418, CCND1, CCDC102A, ENG, MYRF, LRRC56, LILRA2, PRKCSH, DLX1, PAFAH2, RAB4A, FSTL3, PGAP6, TMCO6, ENGASE, ADGRL1,
ESPN, SCO2, SCX, DTWD2, TSPAN32, PNMA6A, CCDC57, SRPK3, CRELD2, NFE2L3, CRACR2B, TMEM50B, ZDHHC8, PAQR6, LRFN4, FBXO44, C14orf93, LHPP, GSTK1, PLXNB1, ASB13, DHH, NPM1, STIMATE-MUSTN1, KCNH2,
RPS6KA1, KCNN4, MLC1, IL2RG, RBCK1, ZFYVE28, BAHCC1, NOTCH1, P2RY8, SLC29A2, DEUP1, ZP3, ETS1, SOCS2, KCNN1, PTPRS, IL23A, DHRS4, PRKCZ, SPAM1, HSPA12B, AXL, PAQR4, JRK, OPRL1,
BAIAP3, RPS28, NFATC2, LSR, RPL32, PRSS21, FOLR2, MAN1B1, ADISSP, BTNL9, ERICH2, MAZ, ORAI3, EXOSC6, MELTF, RPL13A, C2orf92, CALR, DGAT1, APLNR, MST1R, MNX1, PLEKHG4, ACACA, ABCA7,
LRATD1, ANPEP, SLC16A3, HMGN1, MUC4, PIK3AP1, TNFRSF8, TRAPPC12, OAS3, MROH6, PIEZO1, TAMALIN, TCF7L1, AIF1, KCNQ4, NYNRIN, MS4A6A, VWDE, SHFL, ADGRA2, SIGIRR, NFATC4, SMIM1, CUX1, HPS4,
FDXR, C1QL4, THUMPD1, DNAJC22, KLHDC4, ANKMY1, PTPMT1, ZNF648, RPL36A, KCNH5, RPL18A, GTF2IRD1, GPX4, PTP4A3, VEGFB, ICAM4, PIK3R2, CHCHD10, PWWP3A, GM2A, AMHR2, LTBP4, VIL1, SLC39A4, MARCHF9,
TNFRSF13C, THG1L, CHCHD6, UCN, MYO1D, IL2RB, TNFRSF14, PKP2, MDK, HOXC4, PGAP3, NSMF, SOX12, PPP1R9B, HDAC10, RASGEF1A, S1PR5, IL16, SFRP5, INSRR, EMC10, DNM1, LAP3, INHA, EPX,
NT5DC4, ACLY, CLBA1, ABCA3, PKP3, UAP1L1, NLRP4, ARHGAP27, PRSS57, SELPLG, CORO7-PAM16, PIKFYVE, PLOD1, PATZ1, TP73, TLE5, VSIR, TXNDC2, OPA3, DPP7, ELP6, ZMIZ2, GRIK5, METRNL, KRT19,
TONSL, N4BP3, CLCNKB, AHRR, SLC25A1, STMN3, GHDC, SSBP4, PCYT2, KRCC1, NICOL1, MMP15, CCDC183, TBC1D8, RPL17-C18orf32, TMC6, TCN1, L1CAM, CORO1B, ARHGEF19, TMEM86A, PABIR2, DELE1, ACBD4, PTPRB,
ACY1, RNASE12, CCNL2, TEDC1, PET117, ITGA2B, PLAGL1, HGH1, ZDHHC19, SIGMAR1, SLC25A5, CLDN7, PIP5KL1, TNFAIP3, IL32, ARHGAP22, TMEM150A, MTHFR, AIG1, MSH5, PEMT, DDIT3, TSTD1, RACK1, FN3K,
ACRBP, MATCAP1, MEGF6, NLRP6, LGALS3BP, RPL29, RABL2B, SFXN3, TCF15, RASA4B, TMC5, LRRC75B, SLC12A7, AGRN, RPL7, DRAM2, PPP2R3B, ASIC4, COQ10A, ZNF467, ITGAM, RNF215, SUFU, DBNDD2, C20orf96,
RGS3, AFF3, ABHD2, ARHGAP9, ANKRD9, SACK1H, RCC2, LARGE2, MIB2, CFAP410, KANK2, MLXIP, SIGLEC5, SHC2, STARD5, IFITM2, RNF103-CHMP3, IFITM1, DHCR24, GRAMD1A, SHARPIN, RPL23, LIMD2, RPL14, AEBP1,
SFI1, ANO9, FBXO2, TM7SF2, PLPP7, THRA, RPL26, AMH, RPS27, MRPS25, SYK, ENTHD1, LMNB2, GP1BA, SLC25A29, CASKIN2, MYO16, RPS3, FUOM, KDM8, RPS2, SLC34A3, RERG, C14orf180, DGKA,
NTSR1, CD37, MTERF2, CERS4, MAN2C1, B4GALNT4, MFSD2B, TRIM65, PLP2, CDNF, CYBA, C1orf226, TMIE, VSIG10, GATA5, SPIN4, SLC67A1, GPR32, KLHDC7B, MAX, NADSYN1, APOE, HPDL, KCP, TLCD2,
SDF4, WDR81, LDLRAD2, APOBEC3D, TMEM141, TMEM129, HRNR, CRB2, FBF1, FRAT2, ZNF512B, PMEL, GLMP, FASN, DENND6B, MS4A2, RBM38, NUP210, FOXD2, ZMYM3, NAPRT, CFI, STK32B, ANKRD36B, MARVELD1,
MYO1G, GSDME, ACAD10, SEMA4C, FAM178B, ADGRE1, CCDC85C, GAL3ST3, NHSL3, RASA4, GMPR, SPTBN2, EFNA1, RPL34, MROH1, CCDC85B, MTA1, SLC37A4, CLIP2, RPUSD1, PI4KA, EDARADD, CATSPER2, PHF19, TNNI3,
LAMP3, DES, MFGE8, PRXL2B, TTLL3, TLE2, FGFR4, DNAJB5, PFKFB2, INKA1, CRYBA4, LAMA5, MIF4GD, CEP164, HSD17B8, RASGEF1C, GBGT1, RALGAPA2, ARSA, COX5B, CUL9, BRME1, LRRC61, CYP2F1, STEAP3,
NEK3, KLF1, JADE2, SGSM2, REEP6, NME4, MYO3B, B3GALT6, P2RX4, TRIOBP, SLC26A1, GRIK1, ASPHD2, ZBTB12, RIPK1, HSPG2, SYNE3, HDAC7, HID1, PPM1N, SEMA6B, SOX18, KCNG1, TOP1MT, PEDS1-UBE2V1,
THBS3, NAV1, TSEN54, SYTL1, SPRR2D, ITIH5, ADAM8, GAREM2, FAM86B1, NEIL1, HSPD1, FADS2, ZNF541, LRRC7, NOL4L, DNAH1, TMEM278, MMAB, GTF2I, TRANK1, LY6E, PITPNM1, CISD3, WBP1, ANK1,
HIGD2A, ARMC6, RPS6, CHST3, OBSCN, DHRS4L2, PKDREJ, SLC18A2, SPPL3, CYFIP2, TELO2, SUMF1, ZNF783, LRRC25, SQOR, TFR2, JUP, PLCB2, RPS14, CNN1, HOMEZ, TESK2, EXOC3L4, PTGDS, NRM,
ART5, LZTS1, HKDC1, CAMKK1, MUC3B, BOK, RIPOR3, RWDD2B, SPPL2B, P3H4, GAD1, KIT, GCDH, BBLN, KRT77, TRIM10, RPS24, TSPAN4, SIGLEC12, ZBED1, TNRC18, TESC, SLC18B1, RPLP2, DECR2,
GATA2, DEAF1, SLC22A31, ST8SIA6, SLC27A3, HYAL2, PLXNB2, ACSM1, PNPLA7, MMP11, INF2, SIGLEC14, TLR7, CLTCL1, ADA, DPEP2, CDHR2, RPL37A, POGLUT1, CFLAR, GP6, NAGPA, OSBPL5, CDK4, PPP1R26,
NDST2, COL15A1, ADAMTSL4, DOC2A, IL9R, RPS25, NPAS1, CTF1, HPN, SAGE1, CSF1, RAB11FIP3, OBSL1, METAP1D, RAB3IL1, CYB5R5, CASKIN1, DIPK1B, COQ7, HIP1, BTBD2, DEGS2, TDRD3, GOLGA8G, PPARGC1B,
RAD9A, GRN, SYT15, ESYT1, SLC44A2, PCSK9, GPR68, CAMSAP3, PTGR2, HNRNPA0, SSC4D, LRRC45, PRR36, ATP5F1D, CHST12, PLCD1, BTN3A1, ZNF76, PHETA1, RNF207, ABO, DNASE1L1, HMGN2, RPL28, TMC8,
HOMER3, CAVIN1, RHOG, YJEFN3, PCNX4, SLAMF6, MATK, SPATA20, CHST2, PDE11A, HNRNPA1, SFXN2, KIAA1614, CDCP1, OOSP2, APEH, GSE1, PTGIR, ZNF595, RNF44, LCN12, ALDH16A1, GLI1, NR2F6, SLC25A10,
RPL38, ADGRE2, RPL27A, TMEM52, TMT1B, ASPNAT, EEF2, SGCG, STAT5A, TMEM223, IL33R, CD83, CCDC144A, EPS8L2, KLF13, ACSF2, AMDHD2, H4C15, MACROD1, PGAP2, MEIS3, UNC13A, IGFBP4, HNF1A, AP1G2,
MLLT6, SLC25A6, NAV2, CABIN1, KLHL32, HNRNPA2B1, NAGLU, SMPD3, TNXB, WSCD2, GRAMD4, PCOLCE, FAM9B, ZBTB47, RPL4, P2RX1, ZNF331, METTL23, ADCY8, DGAT2, IFITM3, TMPPE, ZNF563, EIF4B, PRR22,
TMEM38A, TJP3, TESMIN, CES3, ERBB2, TUBB4A, YDJC, RPL5, DBN1, LIPC, MICAL1, PLTP, MINDY4, HIVEP2, ALKBH7, BBC3, DLK1, UBXN10, LMOD1, C16orf86, PECAM1, PLA2G2C, APH1B, PTMA, TMEM37,
KAZALD1, PPFIA4, NR5A2, PROB1, RPS6KA5, LAPTM5, FBXO27, SCN1B, FBXO9, GRK4, DCST2, PDCD6, TMCO4, BST2, SLC71A2, STK25, HTR1F, EPOR, PAPLN, MINPP1, EEF1A2, DOK4, CD320, WSB1, MOV10,
ADSS1, TRPT1, GIPC1, MLXIPL, ADAMTS14, TPST2, MRPL13, FUT2, P2RX7, IFI30, MS4A4A, DIRAS3, SPATC1L, RPL37, MAPKAPK3, SLC33A2, SH2D3A, TANGO6, RHBDF2, ERBB3, TRAF7, PAFAH1B3, USH1G, ATP2A3
